Pyridoxine (hydrochloride)_SW1417
Homo sapiens, Harmonizome dataset Tahoe Therapeutics Tahoe 100M Perturbation Atlas

Pyridoxine (hydrochloride) perturbation in SW1417 cell line (Tahoe Therapeutics)

Set type: drug perturbation
Association: gene-drug perturbation associations by differential expression of gene following drug perturbation
Measurement: gene expression by RNA-seq

Increased expression (100):
EZR, FAT1, DSPP, SPTBN1, STAT1, MKI67, CANX, SRRM2, TNFRSF21, MACC1, NKD1, EHBP1, CTNNB1, NEBL, PCLO, NPM1, HUWE1, CALM2, DCBLD2, PARP14, CSNK1A1, CEMIP, KDM7A, UBC, KDM3A,
HSPA8, CKAP5, FMN1, ITGB1, TOP2A, AFDN, SYNE2, CDC42BPA, AHNAK, RNF43, EIF3A, GCC2, EPS8, PPP1R15A, MYH9, ITGA6, UBR5, EHF, MTAP, PRELID2, MICAL2, H1-0, DCUN1D3, KPNA4, NEDD4L,
EPCAM, ARHGAP5, RALY, STAU1, ST14, CTNND1, ETV6, TXNRD1, SPATS2L, SERINC5, BPTF, ADAM19, MACF1, EGLN1, ARHGAP42, IQGAP1, MUC13, EIF2AK2, MX2, FHIT, PTPRN2, LPP, TBC1D5, MYO1E, PARD3B,
VPS13C, BAZ2B, NCKAP1, ZNRF3, CD55, EEF2, XRN1, SMYD3, CAPRIN1, SEMA3B, FNBP4, NAV2, CD2AP, TGFA, CPEB4, RHPN2, STC2, GOLGB1, HNRNPU, NCOA7, SLTM, MYO10, HSP90AB1, ICE1, ATAD2

Decreased expression (100):
- TMSB10 (thymosin beta 10)
- FTL (ferritin light chain)
- RPL35A (ribosomal protein L35a)
- PABPC1 (poly(A) binding protein cytoplasmic 1)
- FTH1 (ferritin heavy chain 1)
- RPS21 (ribosomal protein S21)
- PTMA (prothymosin alpha)
- RPLP1 (ribosomal protein lateral stalk subunit P1)
- PPDPF (pancreatic progenitor cell differentiation and proliferation factor)
- KRT8 (keratin 8)
- GNAS (GNAS complex locus)
- PERP (p53 apoptosis effector related to PMP22)
- B2M (beta-2-microglobulin)
- RPL23 (ribosomal protein L23)
- RPLP2 (ribosomal protein lateral stalk subunit P2)
- RPS13 (ribosomal protein S13)
- RPL18 (ribosomal protein L18)
- HSP90AA1 (heat shock protein 90 alpha family class A member 1)
- RPS19 (ribosomal protein S19)
- RPL12 (ribosomal protein L12)
- ACTG1 (actin gamma 1)
- RPL28 (ribosomal protein L28)
- HMGA1 (high mobility group AT-hook 1)
- CST3 (cystatin C)
- ATP5F1E (ATP synthase F1 subunit epsilon)
- RPS6 (ribosomal protein S6)
- HLA-A (major histocompatibility complex, class I, A)
- RPS5 (ribosomal protein S5)
- POTEF (POTE ankyrin domain family member F)
- RPL8 (ribosomal protein L8)
- GAPDH (glyceraldehyde-3-phosphate dehydrogenase)
- EGR1 (early growth response 1)
- DLG1 (discs large MAGUK scaffold protein 1)
- LOC112694756 (uncharaterized LOC112694756)
- RPS8 (ribosomal protein S8)
- RPS14 (ribosomal protein S14)
- RPS11 (ribosomal protein S11)
- PSMA7 (proteasome 20S subunit alpha 7)
- GSTP1 (glutathione S-transferase pi 1)
- IFITM1 (interferon induced transmembrane protein 1)
- S100A6 (S100 calcium binding protein A6)
- RPL32 (ribosomal protein L32)
- GMDS (GDP-mannose 4,6-dehydratase)
- RAB7A (RAB7A, member RAS oncogene family)
- RPLP0 (ribosomal protein lateral stalk subunit P0)
- MAML2 (mastermind like transcriptional coactivator 2)
- RPS24 (ribosomal protein S24)
- RPL31 (ribosomal protein L31)
- RPL19 (ribosomal protein L19)
- RPL34 (ribosomal protein L34)
- RPS23 (ribosomal protein S23)
- RPL36 (ribosomal protein L36)
- EIF1 (eukaryotic translation initiation factor 1)
- CCND1 (cyclin D1)
- CBX3 (chromobox 3)
- RPL35 (ribosomal protein L35)
- RPS15 (ribosomal protein S15)
- HSPD1 (heat shock protein family D (Hsp60) member 1)
- WWC1 (WW and C2 domain containing 1)
- TIMP2 (TIMP metallopeptidase inhibitor 2)
- SETD5 (SET domain containing 5)
- GOLGA4 (golgin A4)
- PMEPA1 (prostate transmembrane protein, androgen induced 1)
- KRT18 (keratin 18)
- SERPINE2 (serpin family E member 2)
- RPL37 (ribosomal protein L37)
- S100A2 (S100 calcium binding protein A2)
- PFN1 (profilin 1)
- RPL15 (ribosomal protein L15)
- TEAD1 (TEA domain transcription factor 1)
- PKM (pyruvate kinase M1/2)
- RPL26 (ribosomal protein L26)
- RPL9 (ribosomal protein L9)
- CTSD (cathepsin D)
- IFITM3 (interferon induced transmembrane protein 3)
- TMEM47 (transmembrane protein 47)
- RPL27A (ribosomal protein L27a)
- LDHA (lactate dehydrogenase A)
- IFRD1 (interferon related developmental regulator 1)
- ADNP (activity dependent neuroprotector homeobox)
- RPL37A (ribosomal protein L37a)
- LOC102724023 (glutamine amidotransferase class 1 domain containing 3B)
- P4HB (prolyl 4-hydroxylase subunit beta)
- MIDN (midnolin)
- TPT1 (tumor protein, translationally-controlled 1)
- ROMO1 (reactive oxygen species modulator 1)
- RPS3 (ribosomal protein S3)
- LGALS3 (galectin 3)
- S100A9 (S100 calcium binding protein A9)
- RPL30 (ribosomal protein L30)
- HMGB1 (high mobility group box 1)
- CLDN7 (claudin 7)
- RPL36A (ribosomal protein L36a)
- LMNA (lamin A/C)
- S100A10 (S100 calcium binding protein A10)
- RPL17-C18orf32 (RPL17-C18orf32 readthrough)
- RPS4X (ribosomal protein S4 X-linked)
- SLC25A5 (solute carrier family 25 member 5)
- RPL11 (ribosomal protein L11)
- CBFA2T2 (CBFA2/RUNX1 partner transcriptional co-repressor 2)
